BRD-A19037878_trichostatin A_DV90_6.0_h_10.0_um
Homo sapiens, Harmonizome dataset LINCS L1000 CMAP Signatures of Differentially Expressed Genes for Small Molecules

Set type: small molecule perturbation
Association: gene-small molecule associations by differential expression of gene following small molecule perturbation
Measurement: gene expression by L1000 assay

Increased expression (87):
- 1060P11.3
- ALDOC (aldolase, fructose-bisphosphate C)
- GADD45B (growth arrest and DNA damage inducible beta)
- MYBL1 (MYB proto-oncogene like 1)
- GABARAPL2 (GABA type A receptor associated protein like 2)
- PDPK1 (3-phosphoinositide dependent protein kinase 1)
- TNS1 (tensin 1)
- TKTL1 (transketolase like 1)
- DNAJB1 (DnaJ heat shock protein family (Hsp40) member B1)
- HECA (HECA ribonucleoprotein granule regulator)
- FAM117A (family with sequence similarity 117 member A)
- PRSS3 (serine protease 3)
- CAP1 (cyclase associated actin cytoskeleton regulatory protein 1)
- SRPK2 (SRSF protein kinase 2)
- BNIP3L (BCL2 interacting protein 3 like)
- FN1 (fibronectin 1)
- TUBA1A (tubulin alpha 1a)
- RIMS3 (regulating synaptic membrane exocytosis 3)
- GNAI2 (G protein subunit alpha i2)
- ATP6V1D (ATPase H+ transporting V1 subunit D)
- CHI3L1 (chitinase 3 like 1)
- TACC1 (transforming acidic coiled-coil containing protein 1)
- CYB5R1 (cytochrome b5 reductase 1)
- NPY (neuropeptide Y)
- RRAS2 (RAS related 2)
- ABAT (4-aminobutyrate aminotransferase)
- COG5 (component of oligomeric golgi complex 5)
- DLK1 (delta like non-canonical Notch ligand 1)
- RAD9A (RAD9 checkpoint clamp component A)
- IDI1 (isopentenyl-diphosphate delta isomerase 1)
- VNN1 (vanin 1)
- RRAGC (Ras related GTP binding C)
- NUTF2 (nuclear transport factor 2)
- ST3GAL5 (ST3 beta-galactoside alpha-2,3-sialyltransferase 5)
- HBB (hemoglobin subunit beta)
- SPINK2 (serine peptidase inhibitor Kazal type 2)
- TPD52L1 (TPD52 like 1)
- SNN (stannin)
- RFTN1 (raftlin, lipid raft linker 1)
- VIM (vimentin)
- CLIC4 (CLIC family member 4)
- UCP2 (uncoupling protein 2)
- GRK5 (G protein-coupled receptor kinase 5)
- POLR2L (RNA polymerase II, I and III subunit L)
- CLIC5 (CLIC family member 5)
- FGFR3 (fibroblast growth factor receptor 3)
- CDKN1C (cyclin dependent kinase inhibitor 1C)
- NOSIP (nitric oxide synthase interacting protein)
- PLA2G15 (phospholipase A2 group XV)
- PLIN2 (perilipin 2)
- AAMDC (adipogenesis associated Mth938 domain containing)
- INSIG1 (insulin induced gene 1)
- GLRX (glutaredoxin)
- DUSP1 (dual specificity phosphatase 1)
- NLRP2 (NLR family pyrin domain containing 2)
- SRSF6 (serine and arginine rich splicing factor 6)
- TAF10 (TATA-box binding protein associated factor 10)
- FHL1 (four and a half LIM domains 1)
- SELENBP1 (selenium binding protein 1)
- CTSZ (cathepsin Z)
- CYFIP2 (cytoplasmic FMR1 interacting protein 2)
- FOXO1 (forkhead box O1)
- OAT (ornithine aminotransferase)
- ATF3 (activating transcription factor 3)
- ZSCAN18 (zinc finger and SCAN domain containing 18)
- PRKAR2B (protein kinase cAMP-dependent type II regulatory subunit beta)
- SRPX (sushi repeat containing protein X-linked)
- GCH1 (GTP cyclohydrolase 1)
- PEG10 (paternally expressed 10)
- MLF1 (myeloid leukemia factor 1)
- DOCK9 (dedicator of cytokinesis 9)
- EDEM1 (ER degradation enhancing alpha-mannosidase like protein 1)
- PTGDS (prostaglandin D2 synthase)
- LRRN3 (leucine rich repeat neuronal 3)
- LPIN1 (lipin 1)
- CALM1 (calmodulin 1)
- EFNB2 (ephrin B2)
- XIST (X inactive specific transcript)
- YWHAB (tyrosine 3-monooxygenase/tryptophan 5-monooxygenase activation protein beta)
- TBPL1 (TATA-box binding protein like 1)
- ENPP1 (ectonucleotide pyrophosphatase/phosphodiesterase 1)
- SERPINB9 (serpin family B member 9)
- HMOX1 (heme oxygenase 1)
- RGS2 (regulator of G protein signaling 2)
- EZR (ezrin)
- MAP7 (microtubule associated protein 7)
- TUBB2A (tubulin beta 2A class IIa)

Decreased expression (72):
ADIRF, ADORA2B, AKR1C2, ALDH1A3, ANP32A, ASS1, BEX1, CCND1, CCND2, COL5A1, CSTA, CYP1B1, DACH1, ECPAS, EREG, FHL2, GANAB, GPI, GREM1, IFITM3, IGF1, IGKC, IRS2, ITGB4, JADE2,
KCNK1, KEAP1, MARCKS, MATN2, MET, MXRA5, NRIP1, NUP85, PAN2, PDGFC, PHLDA1, PIK3C2B, PIP, PLAGL1, PLK1, PPP2R5E, PRPS2, PRR7, PSCA, RAB11FIP2, RARRES2, RCN1, RHOBTB3, RNF167, RPL37A,
S100A2, SDC1, SERPINA1, SETBP1, SLC16A3, SLC39A8, SLC43A3, SLC7A1, SLC7A11, SNAI2, SPATS2L, SPR, SUV39H1, TFF1, TIMP1, TLCD3A, TMEM45A, TNS3, TRIM29, TSPAN8, UBE2E3, VGLL4
